TMEM81
Homo sapiens, Harmonizome dataset LINCS L1000 CMAP CRISPR Knockout Consensus Signatures

transmembrane protein 81 (NCBI Entrez Gene Database, 388730)

Link: https://ncbi.nlm.nih.gov/gene/388730
Set type: gene perturbation
Association: gene-gene associations by differential expression of gene A following perturbation of gene B
Measurement: gene expression by L1000 assay

Increased expression (249):
TIMM22 CEACAM6 GNAS TENT5A LIMCH1 KRT17 TNFSF10 MAP7 KRT7 AUTS2 GABRE DNAJA3 DNMT3A TFRC TACSTD2 DCLK1 HMOX1 EZR ACKR3 IKBKE SNX11 BASP1 GPRC5A S100A9 H2BC5
RAB9A MID1 MB MIR22HG CUX1 HOPX OSBPL10 PHACTR2 GADD45A CNTN1 EGFL6 SLCO3A1 HK2 S100A2 SLC38A1 SLPI LIMA1 PMP22 H1-2 ASS1 IFI44L FTH1 DOCK9 TGFBI LITAF
ZNF281 KRT19 GGT1 ARMCX3 MYC SLC2A1 STX3 SERPINB5 DUSP2 EGR1 WSB1 ADM HSPB8 PAX5 LOX L1CAM FNDC3B CXCL8 DENND1B MGLL MET ASAP1 MECOM SLC6A14 CYP4B1
NEAT1 TOX3 SLC1A3 PPL AKR1C2 CDH3 JUNB OSMR ANXA3 CCNG2 PNN LRP8 TP63 TSPO WASL TIMP3 NFKBIA GGTLC1 MMP9 CRK ZYX STK39 SPINK2 H2AC8 ANGPT1
SNAP25 TUBA4A HSPA5 SHC1 ID2 ADARB1 SGK1 SLC12A2 ZBTB35 NFATC3 EPAS1 TRIM29 RGS16 SCGB1A1 PROM1 DUSP10 DUSP5 FRY IFNGR1 PTPN13 BRD4 GNA11 RUNX3 CEACAM1 STC2
CREM SOX4 HSPA4 THSD7A ABLIM1 GALNT12 ACTN4 PEG10 RIN2 RGCC IL1RN CAMP CACNA1A BCL3 DLG1 MS4A1 RHOBTB3 SLC34A2 CD55 AQP3 HSPA1A LMO2 NEFH CXADR RSRC2
CD83 H2BC9 UXT MAB21L1 CTNND1 CADM1 RPS6KA5 ITGA6 IGF2R ISG15 CUL1 TSC22D2 MYO1B GAREM1 NUPR1 DDIT3 FHL2 TXN DNAJA1 SMAD7 GRAMD2B EIF4G1 PDCD6 CST6 SERPINA3
ATP6V1G1 TAF1D SEMA3F PTK2 EYA1 MPO EPB41L4B CD63 SCARB2 CITED2 CHN1 BTBD3 KLF7 ARHGEF12 SV2B SFTPC EPS8 ANKRD12 HSPH1 MCM2 ELOB MAGEA3 CCDC86 SLC75A1 SCD5
RELB MAFG PLCB4 ARNT2 RGS13 C21orf91 HSPA9 C1orf56 ELL2 KLF6 MAPK6 IGF2BP3 PLXNA1 S100A8 DDX21 PAX6 SRSF10 FABP4 CTSA NBEA ZIC1 CBX1 PERP MARK2 CA12
CRISP3 ATP2B2 CDK17 CHGB CCDC88A CNTNAP2 DPP3 SWAP70 FOSB RRAGC EIF5 ZMYND8 KLF9 SH3BP4 C4BPA SCAF11 CTTN PUDP SOCS1 GPR87 RBMS1 TRIB1 TGM2 CDA

Decreased expression (248):
CXCL12, ECI2, SIRT3, SNCA, SRPX, JCHAIN, MBD1, H1-10, CLEC11A, TM9SF3, H1-0, DES, STEAP1, SCG5, ALCAM, TFF1, IMPDH2, MMP1, EEF1A2, DLGAP5, TUBA1A, MYH10, FAM111A, TNNT1, CPVL,
DCXR, PCSK1N, THYN1, GREB1, SELENOW, DNTT, NPY1R, CEP15, ARID4A, MYH2, USP7, TADA2A, ITGA4, TPM2, CDC20, PDCD4, HSPA2, ACTA1, LEF1, SYNE3, COQ8A, BIRC5, SORBS1, GZMB, GLOD4,
TMEM38B, ZDHHC4, CASP10, NDN, PDGFRA, KLF10, SLAMF7, MOXD1, KLHL41, GRAMD1C, CCNF, NKG7, PRKCQ, RLN2, RPS5, ATRAID, HBB, C1R, PLN, NID1, PRKCA, ENO2, MAMLD1, NUCKS1, SMPX,
IGFBP2, MYOT, NAT1, HADHA, RUVBL1, GATD3, PLK1, GIMAP4, APPL1, PDLIM3, MYBL2, PSRC1, POLE2, FBLN5, CUEDC2, CD8A, CA3, NELL1, VPS72, C7, LAPTM5, PPIB, ARL3, ANXA6, HPF1,
MMP3, TSPYL5, EIF5A, CSRP3, FAM171A1, LSM2, RNF144A, TMPRSS4, SCUBE2, ELP5, ACAT1, ZSCAN18, SPC25, RNASE6, RGS10, NEIL3, ESD, TYRP1, FANCA, PYCARD, MRPL23, FCER1A, NSL1, NELL2, HMMR,
TST, SYNM, ANP32E, RLN1, NDC80, CBS, UQCRC1, PRKD1, MRPS16, TNNC2, SLC47A1, HAS2, PLP1, SLC39A4, CLIC5, TMEM176B, TCF21, MYL1, SERPINB6, PRIM1, ALDH1A1, GCA, RCAN1, HELLS, TNNC1,
VCAN, HMGB3, ALDOB, TTC19, CKM, PAK1, NPTX2, CX3CR1, ID4, FHL1, OIP5, SMCO4, INHBA, LMCD1, TSPAN8, GPX1, C1RL, MYL2, BUB3, WT1, DDIT4, GIMAP6, SNX10, PSMD13, ACSM3,
IGFBP6, PSPH, KIF11, FGFR4, IFITM2, OLFML3, MZB1, ICAM2, SORBS3, HAX1, VAMP5, TARP, CYBRD1, HMGN4, NUDT6, CDCA3, BMI1, ZNF274, PLGRKT, CEP55, F8, APOL2, RUBCNL, TXNIP, POLR2I,
RNASEH2A, KHK, MEF2C, IGFBP5, DALRD3, AKAP12, FTO, SPARC, ALDOC, PDZK1, ADGRG6, THBS1, TOP2B, CCN2, DYRK4, CDCA4, MOK, HLA-DPA1, AURKB, SLC35E2B, MMRN1, LGALS13, PFKL, IL15, RASGRP1,
ATP2A1, PSIP1, FABP1, CHPT1, PPP3CB, MYOM2, AMPD1, EIF1AY, LCP1, NTS, LAGE3, SKA1, AEBP1, TMEM176A, ENO3, TCAP, TNNI1, NSG1, ANKS1B, RAB13, CNN1, UBE2S, GAS2
